# CRCGN014_HEPG2_3H:D06

Organism: Homo sapiens
Source: Harmonizome dataset Carcinogenome Chemical Perturbation Carcinogenicity Signatures
Set type: small molecule perturbation
Association: gene-small molecule perturbation associations by differential expression of gene following small molecule perturbation
Measurement: gene expression by L1000 assay

paracetamol 41.2 um perturbation at 3 h in HEPG2 (Carcinogenome)

Increased expression (57):
LCN2, CCL2, CSK, CCDC92, PPARG, CGRRF1, ABHD6, CLPX, CXCL2, CBR3, SNAP25, HERC6, HDGFL3, MAP7, TIAM1, DIPK1A, TIMM22, TEX10, CYCS, TLR4, NDUFAF4, ATP5MC1, GPATCH8, KIF14, CRCT1,
IKBKE, SOCS2, KRT6B, PDK4, DSG1, CKMT1A, PPFIA1, TGM1, SPRR2B, ALDH3A1, CSTA, BMP4, TBP, ANAPC10, MYH2, ACADM, SLURP1, COQ8A, PDSS1, KLK6, BLTP3B, IGFBP4, LY6D, CHN1, MYOT,
FCHO1, DDR2, BMAL2, VSNL1, ASPA, BATF3, NFATC3

Decreased expression (29):
- GNAS (GNAS complex locus)
- ITFG1 (integrin alpha FG-GAP repeat containing 1)
- ZNF586 (zinc finger protein 586)
- KDM3A (lysine demethylase 3A)
- CCNB2 (cyclin B2)
- FGFR4 (fibroblast growth factor receptor 4)
- NGRN (neugrin, neurite outgrowth associated)
- FBXL12 (F-box and leucine rich repeat protein 12)
- EIF5 (eukaryotic translation initiation factor 5)
- CCNB1 (cyclin B1)
- TXNDC9 (thioredoxin domain containing 9)
- OXA1L (OXA1L mitochondrial inner membrane insertase)
- S1PR4 (sphingosine-1-phosphate receptor 4)
- SLC7A5 (solute carrier family 7 member 5)
- RASL11B (RAS like family 11 member B)
- TWF2 (twinfilin actin binding protein 2)
- NSA2 (NSA2 ribosome biogenesis factor)
- RHBDF1 (rhomboid 5 homolog 1)
- APIP (APAF1 interacting protein)
- PABPC1 (poly(A) binding protein cytoplasmic 1)
- PRPF4 (pre-mRNA splicing tri-snRNP complex factor PRPF4)
- TRIM24 (tripartite motif containing 24)
- LITAF (lipopolysaccharide induced TNF factor)
- MPC2 (mitochondrial pyruvate carrier 2)
- PCDH8 (protocadherin 8)
- FAM114A1 (family with sequence similarity 114 member A1)
- MAP9 (microtubule associated protein 9)
- PLAAT1 (phospholipase A and acyltransferase 1)
- RNF103 (ring finger protein 103)
